# candesartan rattus norvegicus gpl85 gds2070 chdir

Organism: Rattus norvegicus
Source: Enrichr library Drug Perturbations from GEO 2014
Set type: genes differentially expressed after treatment with a drug or compound
Resource: http://www.ncbi.nlm.nih.gov/geo/

Up-regulated or higher (50):
Hspa1b Psap Apod App Ca2 Tuba1b Gstp1 Tprg1l Ndrg4 D83349 Ckb Snrnp70 Tuba1a Ptgds Sirt2 Itm2b Mrfap1 Eef2 Ptprs Dnm1 Sqstm1 Psat1 Plp1 Scd LOC257642
Rps16 Fez1 Actg1 Stmn4 Qdpr Scd3 Hspa1a Bin1 Gfap Mobp Hspa8 Cnp Mag Map1lc3a Camk2b Lamp1 Atp1b1 Actb Aph1a Mog Cst3 Jun Clu Cd81 Mal

Down-regulated or lower (58):
RT1-CE16 Rps4x Sparc AA892248 SLCO1A2 Hbb-b1 Map3k1 Mgp AI177256 B2m Rps24l7 Rps21 Rpl27 mt-Cytb Rpl39 Myl6b Egr1 Rpl31 AA893493 RC_AA818025_G_AT Aldoc Eef1a1l1 Pura Alpl Cdc42
Calm1 LOC100363434 Gnas Glul Rpl3 Lgals9 M13100 AI007824 Sdcbp Rps6 Rpl22 Tmsb4x Serpinb9 AA799594 Hba-a2 Btg2 Rpl21 Slc2a1 Rpl9 Rps18l5 Col1a1 Acta2 Rpl11 Klf9 Rpl23
Rpl17-ps1 Rpl5 Ifitm3 Zfp36l1 Hbbl1 Rpl37 Rpl26 Rps11

Study: GDS2070
